# vincristine_NCI-H1792

Organism: Homo sapiens
Source: Harmonizome dataset Tahoe Therapeutics Tahoe 100M Perturbation Atlas
Set type: drug perturbation
Association: gene-drug perturbation associations by differential expression of gene following drug perturbation
Measurement: gene expression by RNA-seq

vincristine perturbation in NCI-H1792 cell line (Tahoe Therapeutics)

Increased expression (100):
NAMPT, SMAD3, CD44, SERPINE1, ITGA2, SOD2, LDHA, PCBP2, NAV2, RICTOR, ELL2, SIPA1L1, GRB10, OS9, GFPT2, PTPN12, DOCK5, LOXL2, ABTB2, NHS, MYH9, MYO10, FNDC3B, PITPNC1, RBM39,
KDM2A, ZEB2, NR3C1, HIVEP2, FAM107B, ERO1A, HSP90B1, FAM13A, LHFPL2, ABCA1, FAM20C, ABL2, GOLGA4, PARP14, RPL3, ADAMTS14, NPC1, TOP1, MAP4K4, APP, PLOD2, SEPTIN9, PFKP, RUNX1, TRIO,
GFPT1, FBXL13, ADD3, APLP2, SIK3, EIF2AK3, SLC6A6, RAB1A, ZC3H12C, COL7A1, EGFR, BIRC3, TPST1, JARID2, DSCAM, SEC24A, TGM2, DCBLD2, STAT3, COPA, ATP2B1, ICAM1, NFAT5, PRELID2, BASP1,
ESYT2, SERPINB9, ECE1, RND3, RABGEF1, BACE2, AMPD3, PALM2AKAP2, PLEC, AKAP9, MYCBP2, HDLBP, CTNND1, RPS6KA3, SEC23A, ANKRD36, FLNB, SYAP1, MCL1, PTPRM, P4HA1, EIF4H, CALU, SNX9, ZNRF1

Decreased expression (100):
VIM TMSB10 FN1 GAPDH RPL35A RPS19 RPL37A RPL31 RPS8 FTL RPLP1 RPS6 MT2A PSD3 NDRG1 RPS29 GPC6 CDH13 RPS13 EIF1 PTMA DST RPL36 HMGA1 SCD
STC1 RPS21 RPL11 DPYD NRG1 RPL28 RPS17 RPL5 RPS3 DLG1 TIMP3 RPS23 EGR1 ACTG1 SDK1 LOX S100A6 POTEF RPS11 RPL9 RPL23 RPL38 RPS16 RPS25 RPL34
TFPI2 RPLP2 LOC102724023 PDE4D MECOM RPL7A RPS5 IFI27 ENO2 RPS24 RPS27 PKM B2M RPS10 TMTC1 RACK1 RPS12 TM4SF1 RPS27A RPL19 RPL12 RPL17-C18orf32 ZNF804A RPL32 MAML3
EDIL3 RPL26 ZFP36L1 RPL37 PRRC2C SYT1 RPS14 TMSB4X ITPR1 S100A9 MEF2A HSP90AA1 TPT1 CYP51A1 S100A11 CD55 BCAT1 EEF1D ANK3 RPL13A UQCRB RPS15 LOC112694756 KCNQ5 IER3
